# CPC019 VCAP 6H-BRD-K60070073-10.0

Organism: Homo sapiens
Source: Enrichr library LINCS L1000 Chem Pert
Set type: genes differentially expressed after treatment with a drug or compound
Resource: https://clue.io/

Up-regulated or higher (62):
CNOT8, SLC22A1, DBP, RNF19A, RPL18, CISD1, URI1, PLXDC1, MNAT1, PIN1, TMCO1, GSTZ1, CXCL5, RAI14, RGS5, RBM15B, RFPL2, CASKIN2, MIF, BEND5, ABCG4, SIKE1, DNAJC6, EDA2R, WASHC3,
AKAP13, GRID2, CDHR1, SSTR3, FUBP1, CNOT3, RPA1, CD7, COL5A3, ASRGL1, CDC14A, RFX1, GJD2, CXCR3, SPPL2B, CALML4, ACTB, CORT, DOCK6, C5, SOX11, CASP2, SPINK2, CD55, PDE4DIP,
PTGDR, PKLR, PLXNA1, DDX31, HSPH1, LOC100508797, SLC3A2, SMARCA4, ARID1A, IFI44L, SLC35F6, CRYGB

Down-regulated or lower (9):
- ABL1 (ABL proto-oncogene 1, non-receptor tyrosine kinase)
- BATF (basic leucine zipper ATF-like transcription factor)
- CDC14B (cell division cycle 14B)
- FTSJ1 (FtsJ RNA 2'-O-methyltransferase 1)
- MAP7D1 (MAP7 domain containing 1)
- NRG1 (neuregulin 1)
- OR10J1 (olfactory receptor family 10 subfamily J member 1)
- ZNF821 (zinc finger protein 821)
- ZNF862 (zinc finger protein 862)
